Organism: Homo sapiens
Source: Enrichr library LINCS L1000 Chem Pert
Set type: genes differentially expressed after treatment with a drug or compound
Resource: https://clue.io/

Up-regulated or higher (31):
HIC2, GRID2, ZRSR2, DPF2, NRTN, NCR3, C1orf35, NPR2, EPS15, PKLR, CRTC3, APBA1, MEIS3P1, AKT1, CRY2, CDKN2D, JPT2, NRSN2, CTSZ, DMRT1, OGFOD1, KCNMA1, CD55, CTBP2, SNCA,
ZNF329, IGF1R, ARIH1, ARID4B, MVB12B, NBR1

Down-regulated or lower (24):
ABCC8 ADD1 ADGRE3 ALOX12 ALOX12B ARL1 ATP6V1D BOP1 CALR CNOT4 CRYBB1 DAXX EED EHMT1 EIF4EBP1 FOLH1 GABRG2 GPX7 GUCY1A2 H2AC6 MYL9 OXCT1 PTPRK RECK

Gene list: CPC012 VCAP 24H-BRD-K01614657-10.0
